# GSE195786 3 V 1 CISPLATIN MOUSE

Organism: Mus musculus
Source: Enrichr library RummaGEO DrugPerturbations 2025
Set type: genes differentially expressed after treatment with a drug or compound
Resource: https://rummageo.com/

Up-regulated or higher (420):
Coro1b, Hook2, Gsr, Rusc1, Lgals3, Rab19, Misp, Rcan1, Btbd17, Psmg4, Cbr3, Psmb9, Sigirr, Igflr1, S100a14, Zfp202, Mgat4b, Prr15, Fam241b, Thrsp, Il18r1, Lamc1, Arrdc1, Esyt1, Aspscr1,
Trim7, Wfdc2, Rdh5, Polm, Kif5c, Sapcd1, Ppfia4, Tmem250, Tcirg1, Pik3ip1, Slc25a28, Epsti1, Rnf180, Palm, Usp43, Fut8, Pck2, Slc30a2, Epcip, Med9, Galnt12, R3hdm4, Cbarp, Paqr4, Plppr3,
Slc40a1, B4galnt1, Arln, Myd88, Gas2, Psmb8, Cuzd1, Ctsd, Gcsh, Hdac7, Capns1, Mthfd2, Aen, Mlycd, Sphk1, Adra2a, Adgra1, Rhou, Lmna, Dhrs13, Zbtb42, Mpv17l2, Rnf128, Prcp, Il7,
Rcc1l, Wars1, Mfsd6l, Cdkn1a, Ccdc148, Dbi, Gjb3, Cblc, Slc75a1, Foxp4, Rras, Stk11, Tmem176b, Lgals4, Sh3yl1, Mapk13, Sh3bp2, Dtx3, Desi1, Rhbdf1, Spink8, B3gat3, Csf1, Vars1, Pigt,
Chmp4b, Drc4, Tmem234, Ly6g6d, Slc25a29, Flot1, Slc52a3, Ppp2r5b, St14, S100a10, Edn1, Uba7, Stn1, Psmb10, Mxd4, Rnf135, Zbtb8a, Vill, Tmem98, Ddah2, Pcbp3, Cfb, Gramd2b, Zdhhc18, H6pd,
Rnh1, Fance, Dolpp1, Flot2, Vsx2, Mycl, Smim1, Slc44a4, Arpin, Jpt1, Stat3, Miip, Ccn2, Ociad2, Cyp7b1, Ttc6, Cep85, Fuca2, Armc10, Dpp3, Zfp1, Trpv4, Gprc5c, Tsku, Epcam,
Inafm1, Pwwp2b, Mtnap1, Bag1, Stk25, Hrct1, Rbm43, Mkrn2os, Sharpin, Cdh24, Rab3d, Rnf208, Sema3f, Cldn7, Sema4a, Hmgcl, Steap1, Mrpl33, Mchr1, Bak1, S100a16, Nmi, Map3k14, Edaradd, Cyb561,
R3hcc1, Rab4b, Arl2bp, Coro2a, Tyro3, Nek8, Dtx4, Nectin2, Sting1, Oat, Bcl3, Dennd4a, RNASET2, Il17re, Lsr, Eri3, Psme2, Map3k1, Slc35g2, Crybg1, Ttc39a, Sbno2, Rnf114, Samd10, Dcdc2a,
Gpr146, Prr5, Tspan15, Samd14, Cirbp, Ltbr, Ssbp4, Aard, Fam3d, Mal2, Get4, Iqank1, Ap1s1, Etv6, Bcam, Ptprh, Osbpl7, Msh5, Lcn2, Osgin1, Trabd, Septin9, Fbxw4, Fcgbp, Arrdc2,
Def6, Slc37a4, Gadd45a, Pex11g, Ly6e, Plpp2, Muc1, Nubp1, Samd1, Tmem102, Insl3, Fam110d, Plekhg6, Elf3, Jak3, Noxo1, Lhpp, Asic2, Tjp3, Trpv5, Scnn1b, Kcne1, APOBEC3H, Lamc2, Sdc1,
Prkab1, Plscr3, Adam15, Pmvk, Wdr4, Trim65, Galns, Naga, Ldhd, Chd9, Tmprss4, Entpd2, Rara, Clic1, Triqk, Oplah, Mapk12, Pdpn, Col13a1, Unc93b1, Hap1, Tapbp, Sowahc, Insl6, Elmo3,
Whr1, Cbx6, Smagp, Mybpc2, Pla2g12a, Syne4, Akt2, Ociad1, Gjb1, Arhgap27, Hip1r, Tpd52, Rexo2, Ogfrl1, Cracr2b, Kremen2, Hif3a, Fap, Acsm3, Tex26, Plp2, Nras, H2aj, Lrfn4, Tspan17,
Dapp1, Unc13d, Cd68, Cldn3, Rps6ka1, Syngr2, Akr1a1, Mb, Spp1, Cdc42ep1, Zfp467, Snapc2, Prdx3, Crip1, Fam20c, Bbln, Tmem176a, Prtn3, Trpv6, Slc7a3, Swsap1, Gga1, Nucb2, Bzw2, Slc25a45,
Cfp, Tmem240, Pgpep1, Tmem106a, Arrdc4, Med8, Tspan33, Lrrc26, Dctn2, Mapk11, Hprt1, Hmgb3, Krt8, Eef2kmt, Krtcap3, Cfi, Klf10, Arl4c, Dennd6b, Cldn5, Sofu1, Acan, Fes, Pnpo, Castor1,
Nxnl2, Cenpb, Ankrd23, Slc25a47, Efhd2, Pak1ip1, Mlph, Thap3, Crisp1, Tapbpl, S100a11, Trim11, Blvrb, Fbxw9, Nav1, Tnip2, Pkp3, Sgsm1, Dact2, Aldh2, Tmc6, Hmg20b, Arpc1b, Fam47e, Ctxn1,
Bnip1, Neurl1a, Vmp1, Ogfr, Bad, Guca2a, Il17rc, Src, Ssh3, Tmc4, Pgd, Sema6b, Lpo, Slc2a6, Tmem125, Cldn4, Socs3, Sptlc2, Ptges2, Jund, Plgrkt, Naprt, Phyhd1, Trmt1, Cd14,
Ifi35, Relb, Eci2, Bcl9, Zfp414, Stap2, Pdlim3, Adora1, Hmgn2, Ephb6, Hmga1, Npdc1, Cryba2, Ntn5, Irf1, Eif4ebp1, Syt2, Chmp6, Prr15l, Znrf1

Down-regulated or lower (437):
A1bg, Aadat, Abat, Abca9, Abcc9, Ackr3, Acsm1, Acta2, Adam22, Adamts2, Adamts7, Adamtsl1, Adcyap1r1, Adgre5, Adgrf5, Aebp1, Ajap1, Akap5, Akr1b1, Alas2, Als2, Angpt2, Angptl2, Ank, Antxr2,
Anxa6, Ap1s2, Apba1, Apbb2, Aqp4, Arhgap24, Arhgap4, Arsk, Asphd2, Aspn, Atp2c1, Bmp2, Bmp2k, Brd2, Btbd3, Ca8, Cacna1c, Calcrl, Cald1, Cavin2, Cavin4, Ccdc126, Ccdc170, Ccdc68, Ccl2,
Ccn4, Ccng2, Ccpg1, Cd180, Cd34, Cd48, Cdh11, Cdh13, Cdhr4, Cdyl2, Cenpn, Cfh, Cgnl1, Chst2, Chsy1, Cited2, Clca2, Clec11a, Clstn2, Cmklr1, Cntn1, Cobll1, Coch, Col11a1, Col4a4,
Col6a1, Col6a3, Colec12, Cped1, Cplx2, Crim1, Csgalnact1, Cxcl12, Cxcr4, Cyria, Daam2, Dact3, Dchs1, Ddr2, Ddx3x, Ddx6, Degs1, Depdc1b, Dhx9, Dipk2a, Dixdc1, Dnajb4, Dnajb9, Dner, Dock10,
Dock4, Dock6, Dpt, Dpy19l1, Dpyd, Dram1, Drc11, Dusp1, Dusp2, Ecm2, Ednrb, Edrf1, Egflam, EIF2S3, Elapor2, Elovl2, Emilin2, Eml1, Enah, Eng, Enpep, Epb41l2, Ephb1, Ephx2, Eps8l2,
Ets1, Etv3l, Fabp1, Fam107b, Fam133b, Fbln5, Fbxl7, Fbxo30, Fcho2, Fgf7, Fhl2, Fibin, Flcn, Flrt2, Fndc1, Foxq1, Frem1, Frmd3, Fyn, Fzd1, Galm, Gcat, Gfod1, Gfpt2, Gfra2,
Gmnn, Golga7, Golim4, Gpc5, Gper1, Gpm6b, Grin3a, Grm7, Gstt4, Gulp1, H1f4, Hacd2, Hcar1, Hdac9, Heatr5b, Hectd4, Hecw2, Hexim1, Hipk2, Hmcn1, Hnrnph1, Hnrnpu, Hoxa10, Hrh1, Hsf2,
Hspa1a, Hspa4, Hspa4l, Hsph1, Htr2b, Ift80, Igfals, Igfbp5, Igsf3, Il15, Ing3, Inpp4b, Insrr, Irs2, Itga8, Itm2a, Itpkb, Itsn1, Jam2, Jph1, Kbtbd8, Kcnd2, Kcnk3, Kcnk5, Kdm5c,
Kdm6a, Khdrbs3, KIAA0040, Kmt2c, Lama2, Lama4, Layn, Ldlrad3, Lepr, Lgr6, Lhfpl3, Lmo7, Lpin2, Lrp4, Lrriq1, Ltbp1, Mafb, Magee1, Manea, Maoa, Map1b, Mark1, Mdn1, Mef2c, Megf11,
Meis1, Meox1, Mertk, Mest, Hgf, Mgat5b, Mgp, Mier3, Mkks, Mmp13, Mmrn2, Mpp2, Msn, Msrb3, Mtfr2, Mtr, Muc19, Mxi1, Mybpc1, Myh11, Myo5a, Myzap, Nadk2, Nap1l5, Nbr1,
Ncaph, Ndrg4, Nedd9, Negr1, Ngf, Nhlrc4, Nid1, Nkx3-1, Arc, Nptx1, Npy5r, Nr2f1, Nr3c1, Nr4a1, Nr4a2, Nrep, Nrp1, Nt5dc2, Ntng1, Nudt15, Nutf2, Ogn, Olfm1, Olfml2b, Otoa,
P3h1, P3h2, P4ha1, Palmd, Pard3b, Pard6g, Pcdh19, Pcyox1, Pde3a, Pdgfra, Pdgfrb, Pdlim2, Pds5b, Pdzd7, Pex5l, Pgap1, Phf6, Phlda1, Pid1, Pknox2, Pla2g4a, Plekhh2, Plod2, Pomt1, Ppip5k2,
Ppm1d, Ppm1l, Ppp1r10, Ppp1r16b, Ppt2, Prdm10, Prkd1, Prlr, Prr18, Psmd5, Ptch1, Ptgs2, Ptprb, Ptprn2, Pygm, Qpct, Rab9, Rasgef1b, Rasgrp3, Rcn3, Rcsd1, Reck, REN, Rflna, Rgl1,
Rgs14, Rgs5, Rhbdf2, Rilpl2, Cck, Rlig1, Rnf19b, Rnf24, Robo2, Rora, Rprml, Rtn3, Scoc, Scube1, Sdc2, Sdk1, Sema3d, Serpinh1, Sertad4, Sfrp1, Sgk1, Sh3kbp1, Sim1, Sirt1, Slc12a3,
Slc17a2, Slc1a3, Slc24a3, Slc2a10, Slc35e1, Slc36a4, Slc37a2, Slc38a2, Slc38a4, Slc39a10, Slc4a1, Slc4a11, Slc5a3, Slc6a15, Slc8a1, Slc8a3, Slc9b2, Slit3, Smc2, Smc3, Smg8, Snai2, Snca, Sncaip, Spock3,
Spon1, Spry4, St8sia2, Stard13, Steap3, Stmn1, Strip2, Supt6, Svep1, Syn2, Tal2, Tfdp2, Tfpi, Tgif2, Thbs1, Thrb, Tiam2, Tln2, Tmem100, Tmem204, Tmem38b, Tmem45a, Tnc, Tnfaip3, Tnfsf15,
Tnn, Tnnc2, Tns3, Topors, Trim17, Trim60, Trpc3, Tsga10, Tspan7, Tubb6, Tulp4, Twsg1, Uaca, Ube3d, Ugt8a, Unc5b, Usp48, Ust, Utrn, Vasn, Vcan, Vegfd, Vsig10l2, Wnt2, Wnt5a,
Wscd2, Xylt1, Zbtb2, Zeb2, Zfhx4, Zfp281, Zfp326, Zfp366, Zfp36l1, Zfp46, Zic2, ZNF189

Study: GSE195786
